Gene list: Sildenafil_NCI-H596
Species: Homo sapiens
Database: Harmonizome dataset Tahoe Therapeutics Tahoe 100M Perturbation Atlas
Description: Sildenafil perturbation in NCI-H596 cell line (Tahoe Therapeutics)
Set type: drug perturbation
Association: gene-drug perturbation associations by differential expression of gene following drug perturbation
Measurement: gene expression by RNA-seq

Increased expression (100):
- SERPINA1 (serpin family A member 1)
- NAMPT (nicotinamide phosphoribosyltransferase)
- SEMA3A (semaphorin 3A)
- PTK2 (protein tyrosine kinase 2)
- HERC4 (HECT and RLD domain containing E3 ubiquitin protein ligase 4)
- SLMAP (sarcolemma associated protein)
- NDRG1 (N-myc downstream regulated 1)
- SPAG9 (sperm associated antigen 9)
- CCNY (cyclin Y)
- NKD1 (NKD inhibitor of Wnt signaling pathway 1)
- MYOF (myoferlin)
- SLC2A3 (solute carrier family 2 member 3)
- HELZ (helicase with zinc finger)
- USP34 (ubiquitin specific peptidase 34)
- LDHA (lactate dehydrogenase A)
- PGK1 (phosphoglycerate kinase 1)
- BTAF1 (B-TFIID TATA-box binding protein associated factor 1)
- GNAI3 (G protein subunit alpha i3)
- NAP1L1 (nucleosome assembly protein 1 like 1)
- DTNA (dystrobrevin alpha)
- HNRNPH1 (heterogeneous nuclear ribonucleoprotein H1)
- RCOR1 (REST corepressor 1)
- PDE4D (phosphodiesterase 4D)
- ZFAND3 (zinc finger AN1-type containing 3)
- RERE (arginine-glutamic acid dipeptide repeats)
- MED13 (mediator complex subunit 13)
- HSP90B1 (heat shock protein 90 beta family member 1)
- NABP1 (nucleic acid binding protein 1)
- WAC (WW domain containing adaptor with coiled-coil)
- PARD3 (par-3 family cell polarity regulator)
- EXT1 (exostosin glycosyltransferase 1)
- JARID2 (jumonji and AT-rich interaction domain containing 2)
- SEPTIN7 (septin 7)
- FXR1 (FMR1 autosomal homolog 1)
- DST (dystonin)
- TAX1BP1 (Tax1 binding protein 1)
- NCOA3 (nuclear receptor coactivator 3)
- ABL2 (ABL proto-oncogene 2, non-receptor tyrosine kinase)
- PPP4R3B (protein phosphatase 4 regulatory subunit 3B)
- GNPDA1 (glucosamine-6-phosphate deaminase 1)
- PDLIM5 (PDZ and LIM domain 5)
- RORA (RAR related orphan receptor A)
- MATR3 (matrin 3)
- KMT2C (lysine methyltransferase 2C)
- KDM3A (lysine demethylase 3A)
- PDIA3 (protein disulfide isomerase family A member 3)
- KDM7A (lysine demethylase 7A)
- COL5A2 (collagen type V alpha 2 chain)
- YAP1 (Yes1 associated transcriptional regulator)
- ROBO1 (roundabout guidance receptor 1)
- ACTR3 (actin related protein 3)
- CHD7 (chromodomain helicase DNA binding protein 7)
- XRN2 (5'-3' exoribonuclease 2)
- SPTBN1 (spectrin beta, non-erythrocytic 1)
- HIVEP2 (HIVEP zinc finger 2)
- PTPRG (protein tyrosine phosphatase receptor type G)
- EIF4A1 (eukaryotic translation initiation factor 4A1)
- ZNF292 (zinc finger protein 292)
- RUNX1 (RUNX family transcription factor 1)
- ARID4B (AT-rich interaction domain 4B)
- CTNNA1 (catenin alpha 1)
- SERPINE1 (serpin family E member 1)
- STK24 (serine/threonine kinase 24)
- PDK3 (pyruvate dehydrogenase kinase 3)
- PALS2 (protein associated with LIN7 2, MAGUK p55 family member)
- DYRK1A (dual specificity tyrosine phosphorylation regulated kinase 1A)
- HSPD1 (heat shock protein family D (Hsp60) member 1)
- UBA6 (ubiquitin like modifier activating enzyme 6)
- AGAP1 (ArfGAP with GTPase domain, ankyrin repeat and PH domain 1)
- ANKRD28 (ankyrin repeat domain 28)
- YWHAE (tyrosine 3-monooxygenase/tryptophan 5-monooxygenase activation protein epsilon)
- MED13L (mediator complex subunit 13L)
- PLCB1 (phospholipase C beta 1)
- PDPK1 (3-phosphoinositide dependent protein kinase 1)
- SMARCC1 (SWI/SNF related BAF chromatin remodeling complex subunit C1)
- MKLN1 (muskelin 1)
- VIM (vimentin)
- KIF5B (kinesin family member 5B)
- BCLAF1 (BCL2 associated transcription factor 1)
- PRRC2C (proline rich coiled-coil 2C)
- RPS23 (ribosomal protein S23)
- GOLGA4 (golgin A4)
- ELF2 (E74 like ETS transcription factor 2)
- RBM39 (RNA binding motif protein 39)
- IMMP2L (inner mitochondrial membrane peptidase subunit 2)
- MARCHF6 (membrane associated ring-CH-type finger 6)
- GNAS (GNAS complex locus)
- SCD (stearoyl-CoA desaturase)
- CANX (calnexin)
- PTBP3 (polypyrimidine tract binding protein 3)
- TAS2R14 (taste 2 receptor member 14)
- TSC22D2 (TSC22 domain family member 2)
- P4HA1 (prolyl 4-hydroxylase subunit alpha 1)
- GPCPD1 (glycerophosphocholine phosphodiesterase 1)
- WSB1 (WD repeat and SOCS box containing 1)
- DNAJC1 (DnaJ heat shock protein family (Hsp40) member C1)
- DNAJC5 (DnaJ heat shock protein family (Hsp40) member C5)
- FLNB (filamin B)
- FAM13A (family with sequence similarity 13 member A)
- PKM (pyruvate kinase M1/2)

Decreased expression (100):
EGFR TMSB10 LPP PTMA SLTM RPS6 THSD4 PRKCA GAPDH ARID2 ATP2B1 RPLP1 RPL37A RPL34 KANSL1 ANKHD1 ANKRD12 ITGA6 ANXA2 HNRNPA2B1 PITPNC1 RAB10 MT2A PABPC1 LMO7
B2M NHSL1 RPS21 NFIA RPS27A ATXN1 EFNA5 RPL31 RPL30 IGF2 RBPJ FOXP1 FCHSD2 MED12 KTN1 RPS27 PPP6R3 ASPH RPS8 RPS16 ACTG1 RPL8 FTL TPT1 RPL23
RPL15 SGIP1 SMYD3 RBM25 RPS12 RPS3 FN1 ERO1A VCL GSK3B AKAP12 MMAB RPL19 DSCAM KCNMA1 RNF213 ROBO2 RPS19 PTPN12 TPR TBC1D22A GPRC5A TTC3 GBE1 NALF1
CAMTA1 FNDC3B PCBP2 HNRNPU JMJD1C ZSWIM6 RYBP LCOR IGF2BP2 GPBP1 FNBP1L HSP90AA1 RPL35A SF3B2 CNKSR3 CD55 NPM1 ENO1 ANO6 CALR ERRFI1 EIF3H RPS13 PDS5B ITPR2
